# SALL3

Organism: Homo sapiens
Source: CM4AI KOLF21J CRISPRi Gene Perturbation Atlas, Harmonizome

Up-regulated genes (234):
MAGEA9B, SPACA5, MYOT, DHRS9, EXOC3L4, PRMT1, CRYBB3, IFNE, TF, IGSF23, TEKTIP1, ASGR2, MYOM1, MPP7, IGFBP1, MICAL1, OR7A17, PLPP4, ST6GALNAC2, SMIM26, CFAP107, ERFE, ZC3H11D, TEKT1, OR56A3,
SCGB3A1, DUOX2, C1QTNF9B, SSTR3, GJB1, NPC1L1, LYZ, NCEH1, LRRC10B, DBX1, GOLGA6A, HK3, KCNK15, GGT6, ABCA4, GATA1, LGSN, MKS1, VCAM1, MYOCD, CTSF, TTPA, OR2B6, NCKAP1L, C1QBP,
DUSP8, ERMN, RGPD4, TMEM156, ALPG, DLK2, ZIC4, ROBO4, ADRA2A, EIF4A1, INSYN1, SNTG1, SPMIP11, HMX2, CIBAR2, TUBB4B, MGST2, TEX12, KCNJ10, LYZL1, SPATA25, CLDN19, ZNF490, CYP2S1, ADAM18,
SPMAP2L, CHRND, CHAMP1, ARID5A, KRT16, PATE4, MARCKS, C9, UBXN2B, PLSCR1, NFE2, RPL18A, IGSF8, SOX30, ERVFRD-1, HLA-DMB, RAD1, RHOQ, NPIPB8, BLNK, RASL10A, PHTF2, LY6S, SLC3A2, OR10H5,
KLHL33, TMOD1, HLF, TRIM59, SHE, CAMK4, ITFG2, ARL2, KLK3, CELA2A, SAP30, SLC17A1, FUT3, CHD6, WDR87, KYAT1, MVP, GBA3, RBBP8NL, WFDC10B, COXFA4, HOGA1, ZSWIM3, ANKS4B, AP1M2,
ISLR2, TESPA1, PLA2G2A, CYP3A43, PLIN1, GMFG, SLC12A3, NLRP10, ZNG1B, DAPP1, ANKRD29, GBP6, LORICRIN, SMCO1, DCAF8L2, C10orf90, EPGN, WNT16, CLDN14, HEXIM1, DIRAS2, FPR2, TDRD12, SPNS2, PDZD9,
DSN1, DET1, CEACAM8, CXCR6, BHLHE40, LRCOL1, SLC35D2, SHOX, TBPL2, RAB40AL, TREH, RTP1, SLC29A1, UXS1, TTLL2, UBL4B, PRDM6, IHO1, OR2L8, ANGPTL8, PCDHA3, CCL17, AGTR1, KCNJ5, APOF,
NPHS2, MBD3L1, PFDN1, LGALS7B, FAIM2, SLC38A8, DAW1, SPAM1, ZNF512B, RAB17, SELP, SYNGR4, GFI1, AWAT1, KDSR, SPATA7, MTX2, LTBP2, THTPA, KLF14, HNRNPA1, NEUROD4, ERAP2, ACSM5, PABPC1L2A,
CALM1, TP53AIP1, FSCN2, HIGD2A, CENATAC, GPR183, MUC6, ANXA10, SCN3A, LST1, CARNS1, VAMP1, RNF224, CEMP1, MRPL36, CFI, TMEM273, TMEM212, ABCA12, APOL3, CDKN2A, OR52A5, POF1B, PDZD11, PSKH2,
SMARCD2, MCHR2, MUC13, RPS26, CT55, C9orf152, MILR1, HNRNPD, RIC8B
